Gene set: P2RX4
Organism: Homo sapiens
Source: Harmonizome dataset LINCS L1000 CMAP CRISPR Knockout Consensus Signatures
Set type: gene perturbation
Association: gene-gene associations by differential expression of gene A following perturbation of gene B
Measurement: gene expression by L1000 assay
purinergic receptor P2X, ligand gated ion channel, 4. The product of this gene belongs to the family of purinoceptors for ATP. This receptor functions as a ligand-gated ion channel with high calcium permeability. The main pharmacological distinction between the members of the purinoceptor family is the relative sensitivity to the antagonists suramin and PPADS. The product of this gene has the lowest sensitivity for these antagonists. Multiple alternatively spliced transcript variants, some protein-coding and some not protein-coding, have been found for this gene. [provided by RefSeq, Feb 2012] (NCBI Entrez Gene Database, 5025)
Link: https://ncbi.nlm.nih.gov/gene/5025

Increased expression (248):
NFKBIE, ANPEP, ACSL1, BRD4, NBPF10, HMOX1, TSPYL5, APOB, BRD2, ALB, AKR1C2, NPY, NEAT1, IL1R1, ZNF91, WT1, CLGN, AHR, TBC1D16, PDPK1, GLS, CST3, PDGFC, DYNLL1, TBC1D8,
MAGEA3, PFN2, RNASE1, AZGP1, EREG, AKR1C1, ADGRG2, PPL, TNFAIP3, LYPD1, ALDH1A1, MBL2, YTHDF1, DHRS2, G0S2, ATP1A1, CCL19, HSPA1A, SYNE1, DHCR24, ZFP36L1, APMAP, KRAS, BCHE, PDLIM4,
LRIG1, GPNMB, SLIT2, S100A9, ADRB2, MMP9, RNPS1, CYP4B1, NOTCH2NLA, CLDN1, CTSA, SFN, CSNK1D, ZNF148, SPRED2, CAMKK2, CDC20, ARID4A, APOH, ABCB1, MET, SPRY1, EIF3B, G6PD, ENC1,
DPT, CCL20, ANKRD11, QPCT, SCAND1, SAMSN1, PTGS2, PLXNB2, CP, RERE, MAGED1, CILP, ZEB2, SMAD7, TSPAN4, APOA1, SLC38A1, LAPTM4B, MAEA, SLC20A1, HSD17B2, UBR4, AMPD2, KANK2, ARHGAP29,
CHST12, ARG1, SETD5, CHI3L1, IARS2, DRAP1, TXNDC9, SLC75A1, ZBTB16, DMXL2, MOK, CBX6, PEG10, WASF1, CRP, STK25, FOXO4, LRRC17, TGOLN2, AGRN, MMP2, ZBTB38, PXDC1, NAA15, SYNGR2,
THBS4, ARPC1B, BCAT2, MGLL, GTF3C1, LRPAP1, SF3B4, MEOX1, KLHL21, SMARCA1, CFB, TLR4, TARP, ADAMDEC1, SIDT2, RNF6, ELF4, NAV3, LMNA, HGS, KEAP1, CCDC86, SFRP1, MFHAS1, PPP1R7,
RABEP2, CDK13, LYZ, CHD4, MAFB, CAVIN1, SEMA3C, KCTD5, SGCE, KRT18, STK26, CROCCP2, RAF1, IGFBP1, PHACTR2, TRAPPC4, ITPR3, FYCO1, STAG2, MAGEA12, SEPHS2, AHSG, EXOC7, CLU, ATG101,
PPP1CA, SPRY2, LEPROT, APOA2, RNF40, APOC3, IER5, DUSP2, ORM1, CXCL8, NOTCH2, HAUS3, ZNF12, RIN2, FN1, ZNF512B, PIK3R1, DYNC1LI2, NDE1, H2AX, RGL1, KMT5B, SMTN, CPM, FUCA1,
SF3B2, ADARB1, TPSAB1, SUSD6, S100A8, ADGRL2, TUBG1, ABCC10, PRKCZ, CPB2, GAREM1, GUCY1A1, IRAK1, ENG, GBA1LP, SKIC2, ATG4B, INTS3, BCL7B, MUC16, RNF4, PSMD2, POLR2D, JMJD6, MICAL2,
FLRT3, KLF9, C7, TACC3, USP4, TM4SF1, ZMYND8, ATG2A, POLR2A, TAX1BP3, KLK5, FRY, PLXNA1, MAPKBP1, ESF1, NECTIN2, SMURF2, ISLR, RNF115, LEPR, RAB13, FABP1, TUBB4B

Decreased expression (250):
CA2, ADI1, TFF1, MMP12, CA12, CD200, IFITM1, CLDND1, TNFSF10, CEMIP, CEACAM5, ADM, MUC5B, GJA1, FCGBP, COQ8A, CANX, JCHAIN, PDE4B, OPHN1, ASS1, EIF2S3, CRABP1, FXYD3, S100A7,
SCGB2A1, IFI27, MAP2K6, ABHD17B, GPRC5A, RCAN1, YWHAH, WASHC4, PITX1, RPL36, ITM2C, DUOX2, PAK1, SERPINB9, ANOS1, F12, SPRR3, MZB1, CHPT1, SKIC8, NEBL, DNAJB9, RPL14, HK2, NOX1,
WFDC1, SLC16A1, FERMT1, GUCY2C, SLC25A46, NREP, SCGB1D2, HILPDA, RNASET2, EIF4B, B3GNT2, ISG20, VSNL1, SCD5, IFIT3, SET, PIP5K1B, MYBPC1, GATM, MXI1, GRB7, FRZB, POSTN, MYB, CLNS1A,
HACD3, PWP1, CYB561, LEFTY1, SERPINB1, UBE2J1, RGS10, MEF2C, NMB, RTN2, TCEA1, CREB3L1, FRS2, KBTBD11, GAP43, SLC47A1, SDC1, MSX1, ACTA2, EZR, LRRN3, IKBKE, TNNT1, CCNG1, SATB2,
CEACAM7, HLA-DOB, DKK1, ID3, SPINT2, SLC35A5, NTS, RAB25, DNTT, PRKCQ, PADI2, NUDT21, LSM5, SPARC, PODXL, PMP2, SH3YL1, FABP7, CDCA4, PADI3, AOC1, UQCRC2, DCTN4, COX5B, PDK1,
HIGD2A, IFI16, MME, C1QBP, RPS5, CLDN7, ATP5F1C, LGALS13, TCTN2, COX16, CRIP1, SLC2A5, TMEM176A, EIF3E, TOMM20, USH1C, SCGB2A2, INHBB, ADPRM, BMP7, TXN, ANKS1B, ATG3, ALDH5A1, RALB,
GALNT6, NPR3, SORD, COL15A1, RIDA, RPL35, TG, ESRP1, CD48, STK38L, PJA2, ID4, PEX2, CALB2, P2RX4, GATA6, E2F2, MATR3, BCL11A, EXOC5, PLEKHJ1, UQCRB, RUBCNL, MRPL19, RBBP4,
IMPA2, DMAC2L, SCN3A, ACTB, OAZ1, COL5A2, TBCA, TRAM1, EAPP, KCNJ16, LITAF, PLEK2, RFC5, ADAM28, MAT2B, TSHR, AKT1, ITGA6, RBM34, P2RX1, HEY1, IFIT1, FOS, KDM5D, ESD,
CLTB, ZDHHC6, EPHB2, RETREG1, ASNSD1, RHOA, TESC, TSPAN31, LRP4, PI3, EIF1AY, PRIM2, IDH3A, PSG5, CTNNB1, ABHD10, PEBP1, KRT13, CD1A, GNA13, SH3GL3, SLN, CD1B, CDH1, NDRG2,
CSRP2, ME2, LGALS4, SOD1, EIF3K, MYO1C, NDUFS4, SSR3, SPINK4, H1-10, CHKB, OSBPL8, RPL26, NDUFB5, LY86, TMPRSS11D, BTF3, CELSR1, SH2B2, CASP1, GPR37, MB, COX6B1, TMPRSS11E, GAL
